Organism: Homo sapiens
Source: Harmonizome dataset Carcinogenome Chemical Perturbation Carcinogenicity Signatures
Set type: small molecule perturbation
Association: gene-small molecule perturbation associations by differential expression of gene following small molecule perturbation
Measurement: gene expression by L1000 assay

Increased expression (25):
- CYCS (cytochrome c, somatic)
- CBR3 (carbonyl reductase 3)
- LCN2 (lipocalin 2)
- INPP4B (inositol polyphosphate-4-phosphatase type II B)
- P4HTM (prolyl 4-hydroxylase, transmembrane)
- PPARG (peroxisome proliferator activated receptor gamma)
- STK10 (serine/threonine kinase 10)
- STAP2 (signal transducing adaptor family member 2)
- RRS1 (regulator of ribosome synthesis 1)
- TIAM1 (TIAM Rac1 associated GEF 1)
- KCNK1 (potassium two pore domain channel subfamily K member 1)
- GSTZ1 (glutathione S-transferase zeta 1)
- TRPM2 (transient receptor potential cation channel subfamily M member 2)
- ATP11B (ATPase phospholipid transporting 11B (putative))
- NFATC4 (nuclear factor of activated T cells 4)
- RAB4A (RAB4A, member RAS oncogene family)
- ABHD4 (abhydrolase domain containing 4, N-acyl phospholipase B)
- SLC35A3 (solute carrier family 35 member A3)
- NOSIP (nitric oxide synthase interacting protein)
- BAX (BCL2 associated X, apoptosis regulator)
- P2RY2 (purinergic receptor P2Y2)
- SMAD3 (SMAD family member 3)
- RALGDS (ral guanine nucleotide dissociation stimulator)
- HLA-DRA (major histocompatibility complex, class II, DR alpha)
- SEC61G (SEC61 translocon subunit gamma)

Decreased expression (29):
- KDM3A (lysine demethylase 3A)
- IARS2 (isoleucyl-tRNA synthetase 2, mitochondrial)
- ST6GALNAC2 (ST6 N-acetylgalactosaminide alpha-2,6-sialyltransferase 2)
- CCNB2 (cyclin B2)
- GNAS (GNAS complex locus)
- ATP6V1D (ATPase H+ transporting V1 subunit D)
- OXA1L (OXA1L mitochondrial inner membrane insertase)
- CDC25B (cell division cycle 25B)
- DUSP11 (dual specificity phosphatase 11)
- TLCD3A (TLC domain containing 3A)
- HLA-DMA (major histocompatibility complex, class II, DM alpha)
- NR2F6 (nuclear receptor subfamily 2 group F member 6)
- LRPAP1 (LDL receptor related protein associated protein 1)
- ADI1 (acireductone dioxygenase 1)
- CYP27A1 (cytochrome P450 family 27 subfamily A member 1)
- SULT1C4 (sulfotransferase family 1C member 4)
- TTC21B (tetratricopeptide repeat domain 21B)
- SLC35F2 (solute carrier family 35 member F2)
- CSF2RB (colony stimulating factor 2 receptor subunit beta)
- CCKBR (cholecystokinin B receptor)
- QTRT2 (queuine tRNA-ribosyltransferase accessory subunit 2)
- ITIH3 (inter-alpha-trypsin inhibitor heavy chain 3)
- SPTLC3 (serine palmitoyltransferase long chain base subunit 3)
- CLDN18 (claudin 18)
- ACRV1 (acrosomal vesicle protein 1)
- TM4SF5 (transmembrane 4 L six family member 5)
- OR1A1 (olfactory receptor family 1 subfamily A member 1)
- GCNT4 (glucosaminyl (N-acetyl) transferase 4)
- RIMBP2 (RIMS binding protein 2)

Gene list: CRCGN011_HEPG2_24H:D18
geranyl acetate 1.24 um perturbation at 24 h in HEPG2 (Carcinogenome)
